Organism: Homo sapiens
Source: Harmonizome dataset Tahoe Therapeutics Tahoe 100M Perturbation Atlas
Set type: drug perturbation
Association: gene-drug perturbation associations by differential expression of gene following drug perturbation
Measurement: gene expression by RNA-seq

Increased expression (100):
HSP90AA1, FTL, HSP90AB1, RPS3, PSD3, POTEF, RPS12, ZDHHC14, CAPRIN2, WWTR1, MT1X, INTS6, NEK10, RPL37A, HDAC9, HSPD1, NFAT5, HSPA8, RPS8, PLEKHA4, LOC102724023, ITPR3, DST, TP63, RUNX1,
EIF4A1, KCNMA1, MYOF, ZFP36L1, ZSWIM6, SP100, HERC4, ZBTB38, NPM1, ENO2, RPL23, FMNL2, TNS3, RPL31, EPHA4, HOMER1, NAP1L1, OSBPL8, DNER, ABTB2, RPS27A, AEBP2, DNAJA1, TGM2, DNAJC5,
HSPH1, BICD1, RPL12, RPL37, RPL27, AHNAK, RACK1, APLP2, BZW1, PABPC1, EIF1, APP, ERC1, HSPA9, RPL3, N4BP2L2, GARS1, BCAR3, HNRNPC, BNIP3L, KTN1, SLCO1B3-SLCO1B7, HIVEP2, RPL36, PRKAG2,
RPL26, MACF1, LYST, PCDH1, PLIN2, RPL7A, LRRC23, DNAH14, EEF1G, MB21D2, MTHFD2L, PIK3R3, ZKSCAN1, ARIH1, FAM177A1, SVIL, RAB31, SET, TIMP1, SQSTM1, RPLP1, TBCA, GLS2, RPS6, HSPA5

Decreased expression (100):
GAPDH, VIM, TXNRD1, TM4SF1, ZMYND8, CENPF, RAI1, SERPINE1, WARS1, MKI67, IGF2BP3, RTN4, SLC38A2, STAT1, YEATS2, SEMA3A, SRGN, GPRC5A, DLG1, SRGAP1, SMC4, HNRNPA2B1, TOP2A, ADGRG6, CD44,
IMMP2L, SLC4A7, LOC112694756, AFF4, KMT2E, DYNC1H1, RAB27B, PRKRIP1, EGR1, GCLM, RASSF8, RIGI, ZNF217, NAMPT, DIAPH3, TNFRSF10B, GBE1, ADAM10, EXOC4, BCAS3, USP34, IL1RAPL1, POLR2A, AP2B1, CDCP1,
GCNT2, ADAM17, KIAA1958, BABAM2, SLC20A1, SERPINA3, RB1CC1, ERO1A, PGK1, SPAG9, ASPM, PTK2, ANLN, XPO1, SMCHD1, PHLDA1, ESYT2, SNX9, GSK3B, FERMT1, CEP170, CFAP299, LUC7L2, TRIP12, SCD,
KIF14, POM121, ANKRD12, CXCL8, ESCO1, PRKDC, KPNA4, ZNF292, TANC2, H1-0, SBF2, ITGB1, SRPK2, TNPO1, FLNB, JMJD1C, RERE, YES1, IFNGR2, BRWD3, TAPBP, DOCK11, AP3B1, PHLDB2, AGAP1

Set: ETC-206_MIA PaCa-2
ETC-206 perturbation in MIA PaCa-2 cell line (Tahoe Therapeutics)
